# CPC006 NCIH596 6H-hli 373-10.0

Organism: Homo sapiens
Source: Enrichr library LINCS L1000 Chem Pert
Set type: genes differentially expressed after treatment with a drug or compound
Resource: https://clue.io/

Up-regulated or higher (58):
- ABCG1 (ATP binding cassette subfamily G member 1)
- ABI2 (abl interactor 2)
- ACAT1 (acetyl-CoA acetyltransferase 1)
- AGK (acylglycerol kinase)
- ALDH9A1 (aldehyde dehydrogenase 9 family member A1)
- ALDOA (aldolase, fructose-bisphosphate A)
- ANKRD36BP2 (ankyrin repeat domain 36B pseudogene 2)
- APBB3 (amyloid beta precursor protein binding family B member 3)
- APOE (apolipoprotein E)
- ARHGAP25 (Rho GTPase activating protein 25)
- ASAP2 (ArfGAP with SH3 domain, ankyrin repeat and PH domain 2)
- ASGR1 (asialoglycoprotein receptor 1)
- ATP2B2 (ATPase plasma membrane Ca2+ transporting 2)
- ATP6V0D1 (ATPase H+ transporting V0 subunit d1)
- ATP6V0E1 (ATPase H+ transporting V0 subunit e1)
- AVL9 (AVL9 cell migration associated)
- BHMT2 (betaine--homocysteine S-methyltransferase 2)
- CASC3 (CASC3 exon junction complex subunit)
- CCKBR (cholecystokinin B receptor)
- CEP170 (centrosomal protein 170)
- CFAP68 (cilia and flagella associated protein 68)
- CIB2 (calcium and integrin binding family member 2)
- CLEC1B (C-type lectin domain family 1 member B)
- COL19A1 (collagen type XIX alpha 1 chain)
- CUL4B (cullin 4B)
- CUL5 (cullin 5)
- DBP (D-box binding PAR bZIP transcription factor)
- DDB2 (damage specific DNA binding protein 2)
- DICER1 (dicer 1, ribonuclease III)
- DYRK1B (dual specificity tyrosine phosphorylation regulated kinase 1B)
- ELK4 (ETS transcription factor ELK4)
- FAM163A (family with sequence similarity 163 member A)
- FKBP4 (FKBP prolyl isomerase 4)
- FN1 (fibronectin 1)
- FRS2 (fibroblast growth factor receptor substrate 2)
- GPLD1 (glycosylphosphatidylinositol specific phospholipase D1)
- GSDME (gasdermin E)
- HDAC6 (histone deacetylase 6)
- HOXB9 (homeobox B9)
- KCNK10 (potassium two pore domain channel subfamily K member 10)
- MAP2K2 (mitogen-activated protein kinase kinase 2)
- MTCL1 (microtubule crosslinking factor 1)
- MTMR7 (myotubularin related protein 7)
- MVP (major vault protein)
- NALF2 (NALCN channel auxiliary factor 2)
- NCR3 (natural cytotoxicity triggering receptor 3)
- OXA1L (OXA1L mitochondrial inner membrane insertase)
- PRRC2C (proline rich coiled-coil 2C)
- PWP1 (PWP1 homolog, endonuclein)
- ST3GAL5 (ST3 beta-galactoside alpha-2,3-sialyltransferase 5)
- TEX41 (testis expressed 41)
- TMEM109 (transmembrane protein 109)
- TUBB6 (tubulin beta 6 class V)
- UBQLN2 (ubiquilin 2)
- VCAM1 (vascular cell adhesion molecule 1)
- WASF3 (WASP family member 3)
- WASHC4 (WASH complex subunit 4)
- WDR26 (WD repeat domain 26)

Down-regulated or lower (85):
- ARTN (artemin)
- AQP1 (aquaporin 1 (Colton blood group))
- ITM2B (integral membrane protein 2B)
- CCNB1 (cyclin B1)
- RAB27A (RAB27A, member RAS oncogene family)
- ZNHIT3 (zinc finger HIT-type containing 3)
- NR0B1 (nuclear receptor subfamily 0 group B member 1)
- GUF1 (GTP binding elongation factor GUF1)
- APOOL (apolipoprotein O like)
- NTRK2 (neurotrophic receptor tyrosine kinase 2)
- ZNHIT2 (zinc finger HIT-type containing 2)
- NR3C1 (nuclear receptor subfamily 3 group C member 1)
- DSN1 (DSN1 component of MIS12 kinetochore complex)
- ITGB3 (integrin subunit beta 3)
- BCL10 (BCL10 immune signaling adaptor)
- ORAI2 (ORAI calcium release-activated calcium modulator 2)
- ABHD2 (abhydrolase domain containing 2, acylglycerol lipase)
- IGF2R (insulin like growth factor 2 receptor)
- AGL (amylo-alpha-1,6-glucosidase and 4-alpha-glucanotransferase)
- AKTIP (AKT interacting protein)
- GLUL (glutamate-ammonia ligase)
- PMP22 (peripheral myelin protein 22)
- CD164 (CD164 molecule)
- ZBTB3 (zinc finger and BTB domain containing 3)
- EPHA3 (EPH receptor A3)
- NCK2 (NCK adaptor protein 2)
- RAB11FIP2 (RAB11 family interacting protein 2)
- ZNF768 (zinc finger protein 768)
- APEH (acylaminoacyl-peptide hydrolase)
- IL13RA1 (interleukin 13 receptor subunit alpha 1)
- PVR (PVR cell adhesion molecule)
- BIN1 (bridging integrator 1)
- UBE3C (ubiquitin protein ligase E3C)
- LILRA6 (leukocyte immunoglobulin like receptor A6)
- RARB (retinoic acid receptor beta)
- ZXDC (ZXD family zinc finger C)
- PNLIPRP2 (pancreatic lipase related protein 2 (gene/pseudogene))
- ZXDB (zinc finger X-linked duplicated B)
- BRCA2 (BRCA2 DNA repair associated)
- AOX1 (aldehyde oxidase 1)
- NR0B2 (nuclear receptor subfamily 0 group B member 2)
- ZNF862 (zinc finger protein 862)
- GABRA4 (gamma-aminobutyric acid type A receptor subunit alpha4)
- HFE (homeostatic iron regulator)
- NPBWR2 (neuropeptides B and W receptor 2)
- DCAF11 (DDB1 and CUL4 associated factor 11)
- PTPRC (protein tyrosine phosphatase receptor type C)
- ZYX (zyxin)
- ATXN7L1 (ataxin 7 like 1)
- CD55 (CD55 molecule (Cromer blood group))
- RRP1B (ribosomal RNA processing 1B)
- FMO2 (flavin containing dimethylaniline monoxygenase 2)
- ZNF79 (zinc finger protein 79)
- ST3GAL6 (ST3 beta-galactoside alpha-2,3-sialyltransferase 6)
- GGTLC1 (gamma-glutamyltransferase light chain 1)
- PRDM16 (PR/SET domain 16)
- ZNHIT6 (zinc finger HIT-type containing 6)
- ADRB3 (adrenoceptor beta 3)
- PSMG1 (proteasome assembly chaperone 1)
- ASH1L (ASH1 like histone lysine methyltransferase)
- PRKACA (protein kinase cAMP-activated catalytic subunit alpha)
- PMPCA (peptidase, mitochondrial processing subunit alpha)
- ZSCAN12 (zinc finger and SCAN domain containing 12)
- KBTBD11 (kelch repeat and BTB domain containing 11)
- DIPK2B (divergent protein kinase domain 2B)
- DNAH9 (dynein axonemal heavy chain 9)
- NR2F6 (nuclear receptor subfamily 2 group F member 6)
- NR3C2 (nuclear receptor subfamily 3 group C member 2)
- RGS9 (regulator of G protein signaling 9)
- PROM1 (prominin 1)
- ZPBP (zona pellucida binding protein)
- MACF1 (microtubule actin crosslinking factor 1)
- NR2E3 (nuclear receptor subfamily 2 group E member 3)
- CD53 (CD53 molecule)
- TNK2 (tyrosine kinase non receptor 2)
- PLK1 (polo like kinase 1)
- EPS8 (EGFR pathway substrate 8, signaling adaptor)
- RNH1 (ribonuclease/angiogenin inhibitor 1)
- ZNF783 (zinc finger protein 783)
- TOX4 (TOX high mobility group box family member 4)
- GABRR2 (gamma-aminobutyric acid type A receptor subunit rho2)
- CD44 (CD44 molecule (IN blood group))
- TARBP1 (tRNA guanosine 2 -O-methyltransferase TARBP1)
- NCAPD2 (non-SMC condensin I complex subunit D2)
- PCLAF (PCNA clamp associated factor)
